# MGS1384 Murine muscle 1d post treatment TLR4 agonist GLA SE v control PBS treated GSE43373

Organism: Mus musculus
Source: Enrichr library SysMyo Muscle Gene Sets
Set type: genes differentially expressed in disease samples or models against controls
Resource: http://sys-myo.rhcloud.com/

Down-regulated or lower (93):
2310065F04Rik Aamdc Aimp2 Apobec2 Atl2 Bace1 Bcap29 Bpgm Camk2a Camk2b Camk2g Cdc42ep3 Cilp Clcn1 Dapk2 Ddit4l Dhrs7c Dnmt3a Dusp10 Eef2k Eloc Fbxo9 Fbxw7 Gpc1 Gpd2
Hhatl Higd1a Hivep2 Igfbp5 Inmt Jsrp1 Kazald1 Kcnc1 Ky Lgr4 Lmbr1 Lrrc38 Map2k6 Map7d1 Metrn Myl9 Mylk4 Nrep Ntmt2 Padi2 Pdp1 Pgap4 Pnkd Polr2m Ppat
Ptgr3 Qdpr Rab3a Rab40b Rai2 Rarb Rbm38 Rbx1 Reep1 Rhobtb2 Rnf11 Rtn2 Rxrg Satb1 Sema3c Sh3rf2 Slc41a3 Slc9a2 Smarcd3 Smoc2 Smtn Sparcl1 Srebf1 St3gal6 Stard8
Synpo2l Sypl2 Me1 Tgfb2 Tmem182 Tmem204 Tmtc1 Tpi1 Trim16 Trim35 Trp53inp2 Ttc28 Txnip Usp2 Vgll2 Wfdc1 Zfand6 Zfp467

Study: GSE43373
